Organism: Homo sapiens
Source: Harmonizome dataset NIBR DRUG-seq U2OS MoA Box Gene Expression Profiles
Set type: drug perturbation
Association: gene-drug perturbation associations by differential expression of gene following drug perturbation
Measurement: gene expression by RNA-seq

Increased expression (9):
FTL FTH1 TRIM16 EIF4EBP1 PFN1 PPP1R14B PRDX1 NQO1 RPL41

Decreased expression (3):
KRT17, KRT75, TPM1

Gene set: CB-80-CK24_10uM
Dose=10uM, F1174-1718 (Novartis, 704116)
Link: https://pubchem.ncbi.nlm.nih.gov/compound/704116
